# PRRC2B

Organism: Homo sapiens
Source: CM4AI KOLF21J CRISPRi Gene Perturbation Atlas, Harmonizome

Up-regulated genes (200):
A1CF, ACKR1, ACOT13, ADAM18, ADAM2, ADAM29, AGXT2, AKR7A3, ALDH8A1, ALOX15, AMHR2, APOBEC3G, ARHGAP21, ARHGAP30, ARHGDIB, ARHGEF19, ATG101, ATP1A4, ATP6V0E1, B3GNT8, B4GALNT3, BTG4, C1orf232, C20orf173, C2CD2L,
CCDC27, CCK, CDH5, CFAP73, CHAT, CHLSN, CHURC1, COL17A1, COPZ2, CORO1B, CRYBA1, CST4, CTAGE9, CYP26B1, CYTH4, DCAF12L2, DDX43, DMRTA2, DNAJB13, EAPP, EEF1A1, EFL1, EIF3K, EMILIN1, EPGN,
F13B, FAM110A, FAM120AOS, FAM20A, FCF1, FGB, FOXE1, FOXE3, GABRA2, GADL1, GAL3ST1, GALNT5, GALP, GCSH, GIPC2, GJB3, GJD2, GMFG, GNG3, GOLGA8T, GOSR1, GPR33, GPR85, GPX4, GPX5,
GSDMA, GYPB, H3C3, HAMP, HNF1A, HOXD1, HP, HPGDS, HTR3C, HTR3E, HTRA4, HYKK, IL17B, IL1B, INCA1, IRF5, ITGB3, KASH5, KCNA5, KCNA6, KIAA1755, KLF2, KRT40, KRTAP4-1, LAMP3,
LCN15, LCT, LIG1, LOC114841035, LOC124905976, LPA, LY6S, MAB21L1, MAST3, MGP, MOS, MRC1, MRPL4, MYBPC1, MYMK, NANOS3, NDUFAB1, NFYA, NLRP6, NOTCH2NLC, NRBF2, OASL, OPRK1, OR1A1, OR2B6,
OR52N5, OR56A3, OR6A2, OR8A1, OXER1, PALM, PATE2, PCDHA11, PCDHA2, PCDHGB5, PDIA2, PDLIM1, PHF1, PLA2G12B, PLCL2, POLR1E, POU3F2, PRDM12, PRELID1, PSMA6, PSMD9, PXYLP1, RAET1E, RB1, RHEB,
RNASE6, RNF17, ROPN1, RPL18A, RPL21, RPL29, RPL35, RPLP1, RPP40, RPS10, RPS15A, RPS2, RPS4X, SAMD9, SENP1, SIAH1, SLC2A5, SLC35A4, SLC46A2, SLC5A3, SLC6A13, SNORC, SPAM1, SPMIP10, SPMIP11,
SPRR1B, SRGN, SRP68, SST, STAP1, SUMO2, SV2C, TACSTD2, TAS2R41, TERB1, TEX19, TMEM275, TRAF2, TRAF5, TRARG1, TRIM75, TTC16, TTC36, VSIG10L2, VSIR, XRCC6, ZNF518A, ZNF681, ZNF683, ZPLD1
